Organism: Mus musculus
Source: Enrichr library RNAseq Automatic GEO Signatures Mouse
Set type: genes differentially expressed between conditions of a GEO RNA-seq study

Up-regulated or higher (250):
Tceanc, Atp6-ps, Scd1, Cblb, Insig1, Gm9531, Clstn2, Eps8l3, Il6st, Samd4, Lrch3, Spopl, Gm42878, Mob3b, Adamts4, Plekhh2, Tmem229a, Bcat1, Egln3, Fam163b, Tnfrsf21, Cplx3, Prss35, Large1, Tmem278,
Rnf13, Peg3, Antxr1, Tmeff1, Phykpl, Pcdhb21, Ttll7, Apbb2, Kremen1, Enpp4, Sprtn, B3galt1, Mag, Ndrg1, Slc1a2, Trip11, Gabpb2, Hsd17b7, Elovl7, Ube2n-ps1, Asxl3, Ttyh2, Alox8, Cdk19, Drd5,
Evi2, Gm44790, Slc44a1, Pik3r3, Plekhh1, Kcnj10, Manea, Epb41l3, Tgfbr2, Gm11839, Slc6a20b, Rasgrp3, Fam186b, Nupr2, Fa2h, Iqsec3, AI429214, Epg5, Kif13b, Ccn2, Sema5a, Unc5b, Ttc39b, Fgfr2, Snx30,
Irs1, Cnr1, Adra1b, Zfp607b, Usf3, Slc24a2, Lpar1, Dennd11, Stx17, Ighm, Prr5l, Sgpp2, Arhgef10, Kif13a, Cep350, Otud7b, Asah2, Cdh24, Rdh11, Itga9, Arl5b, Piezo2, Ifi47, Megf10, Chrna5,
Pdcd6ip, Trf, Chrnb3, Gjb1, Erbb4, Cdc14b, Tspan2, Gm10220, Creb5, Gprin3, Dock5, Pip4k2a, Pappa2, Plxna2, Synm, Hepacam2, Glipr1, Cpt1a, Fads6, Myh6, Efcab14, Pcsk6, Ermp1, Rcor3, Sulf1,
Evi2a, Rnf152, Eaf1, Exoc6b, Lrrc8b, Edem1, Zmat3, Ermn, Tmem178b, A2m, Mtr, Cdh9, Rffl, Diras2, Sema6d, Lactb2, Rxfp2, Clgn, Setd7, Fign, Padi3, Lyst, Ubiad1, Cbfa2t2, Rxfp1,
Kcnk13, Tmem63c, Amigo3, Insr, Creb3l2, Aspa, Pakap, Gjc3, St8sia1, Fnbp1, Tnmd, Plxnb3, Ppargc1a, Fmn1, Irgm1, Igfbp5, Obscn, Trp53inp2, Ednrb, Ubap1l, Lpgat1, Sacs, Klhl3, Sec14l5, Map6d1,
Topbp1, Grm8, Ado, Tmem144, Slc43a2, Clic4, Gbp4, Fam20a, Tgm4, Cpm, Anln, Piga, H2-T24, Tet1, Nfat5, Gprc5b, Scrn3, Ptpn9, Rhobtb3, Rasgrp1, A830018L16Rik, Ugt8a, Pex5l, Etnk1, Hunk,
Hapln2, Plekhg1, Potefam3a, Ifi35, Rpl30-ps9, Mtus1, Grik3, Ankub1, Ccr9, Pcdh7, Phc3, Zfp536, Micall1, Scd2, Mtmr10, Plekha2, Dusp16, Rinl, Ddi2, Fbxo32, Atf6, Hus1, Sspn, Pmp22, Slc38a2,
Lrrc55, Frmd4b, Prox1, Slc35e3, Tmcc3, Prss23, Desi1, Usp54, Ca14, Zfp26, Cntn2, Hhip, Slc12a6, Wnk1, Gm2897, Pcdha8, Flnc, Eya3, Cdr1, Ankrd28, Mal, St18, Gatm, Dnm3, Rab37

Down-regulated or lower (250):
1700020L13Rik, 4930444P10Rik, 4930523C07Rik, Ackr5, Acot8, Actl6b, Actn3, Adam33, Adcyap1, Adissp, Agbl2, Ajap1, Alad, Aloxe3, Amh, Amz1, Ankrd12, Ankrd6, Asb6, Atp23, Aup1, AW822252, B4galt2, Barx2, Batf3,
Bex4, Bmp7, Bpifc, Bzw2, C1qtnf4, Cachd1, Cacng3, Calb1, Calb2, Camk2n2, Cdc42ep3, Cdh7, Celf4, Ces2b, Ciart, Clec4d, Cmbl, Cnpy2, Col6a1, Cort, Cpne6, Cracr2b, Cyp2e1, Cyp4f15, Dact2,
Dbp, Dctd, Ddit4l, Ddx56, Defb42, Dlk2, Dmtf1l, Dnph1, Dpf1, Drap1, Dusp28, Duxbl1, Egr4, Ehmt2, Eif4ebp3, Nbl1, Epha5, Fam181b, Fank1, Fbll1, Fosl2, Foxb2, Foxo6, Fst, Galk1,
Gcm1, Ggnbp2, GM11027, Gm14150, Gm15185, Gm15807, GM17615, Gm17970, Gm19203, Gm20683, Gm20768, Gm29013, Gm3002, Gm45140, Gm7336, Gm7468, GM9985, Gpi-ps, Gpsm1, Gpx3, H2-Ab1, H2-DMb2, H4c16, Hebp1, Hes5,
Hint2, Hrh3, Hyi, Ifitm1, Igflr1, Igsf3, Il17re, Il18bp, Il3ra, Ino80b, Insrr, Itga4, Jmjd6, Jph2, Jsrp1, Kirrel2, Klf2, Klhdc8b, Lsm3, Lsm7, Lst1, Ly6h, Magee2, Map1s, Map9,
MARC2, Marchf9, Marcksl1, Mdfic, Mdfic2, Mdh1b, Mettl1, Mfge8, Mgat5b, Mphosph8, Mrpl23, Mxd3, Myh7, Nab2, Nadsyn1, Nagk, Ndnf, Neurl1a, Nicol1, Nid2, Nlrp10, Nlrx1, Nme3, Nme7, Npffr1,
Npsr1, Nr2f2, Nr4a1, Nrsn1, Nup85, Obox3, Odad3, Mia, Oxtr, Pak6, Pam, Pbk, Pcdh8, Pcdha3, Pcgf2, Pdlim4, Per1, Pierce2, Pin4, Pkig, Pknox2, Pla2g5, Plekhh3, Plk2, Ccn3,
Pnck, Pold1, Polr1g, Pomc, Pou1f1, Ppp1r14b, Ppp1r3g, Prkd2, Prmt8, Prxl2b, Pura, Pym1, Rac3, Rad9b, Ralbp1, Ranbp1, Rgs14, Rhbdl1, Riiad1, Rnaseh2c, Rp9, Rpl22l1, Rpl35rt, Rpl36a, Rpp25,
Rps16-ps2, Rsph3b, Rspo1, S100a6, Sac3d1, Sack1h, Samd11, Sap30, Scarf2, Sh2b2, Slc37a1, Slc60a2c, Smoc2, Spink8, Srrd, Sst, STRA13, Svopl, Synpr, Syt17, Tcim, Tcof1, Tenm2, Tm6sf2, Tmem131l,
Tmem208, Tnfrsf8, Tnip2, Tnnc1, Trim8, Ttll13, Ttr, Ube2e3, Unc45b, Unc5d, Usp17la, Usp2, Vstm2l, Vwf, Wfdc18, Xpa, Ybx2, Ydjc, Zfp277, Zfp566, Zfp941, Zglp1, Zmynd10, Znhit2, Zscan2

Gene list: Circhomer1A Shrna Scrambled Orbital GSE135721 1
Study: GSE135721
